# CPC004 HA1E 6H-epicatechin monogallate-10.0

Organism: Homo sapiens
Source: Enrichr library LINCS L1000 Chem Pert
Set type: genes differentially expressed after treatment with a drug or compound
Resource: https://clue.io/

Up-regulated or higher (70):
- ABCC3 (ATP binding cassette subfamily C member 3)
- ABHD2 (abhydrolase domain containing 2, acylglycerol lipase)
- ACSF2 (acyl-CoA synthetase family member 2)
- ADRA1A (adrenoceptor alpha 1A)
- AKAP13 (A-kinase anchoring protein 13)
- AMZ2 (archaelysin family metallopeptidase 2)
- ANAPC5 (anaphase promoting complex subunit 5)
- ARHGDIA (Rho GDP dissociation inhibitor alpha)
- ASXL2 (ASXL transcriptional regulator 2)
- ATG9A (autophagy related 9A)
- ATP11B (ATPase phospholipid transporting 11B (putative))
- ATP8B2 (ATPase phospholipid transporting 8B2)
- ATRX (ATRX chromatin remodeler)
- AURKA (aurora kinase A)
- BAZ2A (bromodomain adjacent to zinc finger domain 2A)
- CAPZA2 (capping actin protein of muscle Z-line subunit alpha 2)
- CCL13 (C-C motif chemokine ligand 13)
- CCL18 (C-C motif chemokine ligand 18)
- CD86 (CD86 molecule)
- CDC40 (cell division cycle 40)
- CREB3L1 (cAMP responsive element binding protein 3 like 1)
- CRK (CRK proto-oncogene, adaptor protein)
- CTSS (cathepsin S)
- CXCL2 (C-X-C motif chemokine ligand 2)
- EPS8 (EGFR pathway substrate 8, signaling adaptor)
- FBXO7 (F-box protein 7)
- FKBP1A (FKBP prolyl isomerase 1A)
- FRS2 (fibroblast growth factor receptor substrate 2)
- FXR1 (FMR1 autosomal homolog 1)
- GNA15 (G protein subunit alpha 15)
- GNAS (GNAS complex locus)
- HDGFL3 (HDGF like 3)
- HNRNPH2 (heterogeneous nuclear ribonucleoprotein H2)
- HTR5A (5-hydroxytryptamine receptor 5A)
- IFT122 (intraflagellar transport 122)
- IL16 (interleukin 16)
- ITSN1 (intersectin 1)
- KCNK5 (potassium two pore domain channel subfamily K member 5)
- MPP3 (MAGUK p55 scaffold protein 3)
- NPBWR2 (neuropeptides B and W receptor 2)
- PLEKHH3 (pleckstrin homology, MyTH4 and FERM domain containing H3)
- PLSCR2 (phospholipid scramblase 2)
- PLXNA1 (plexin A1)
- PLXNB1 (plexin B1)
- PMP22 (peripheral myelin protein 22)
- PODXL (podocalyxin like)
- PRX (periaxin)
- RBMX (RNA binding motif protein X-linked)
- RFPL2 (ret finger protein like 2)
- RFX1 (regulatory factor X1)
- RPL18 (ribosomal protein L18)
- SLC29A1 (solute carrier family 29 member 1 (Augustine blood group))
- SLC30A10 (solute carrier family 30 member 10)
- SLC38A6 (solute carrier family 38 member 6)
- SLC3A2 (solute carrier family 3 member 2)
- SOD2 (superoxide dismutase 2)
- SOX11 (SRY-box transcription factor 11)
- SPINK2 (serine peptidase inhibitor Kazal type 2)
- SPPL2B (signal peptide peptidase like 2B)
- SQLE (squalene epoxidase)
- SRC (SRC proto-oncogene, non-receptor tyrosine kinase)
- SRGN (serglycin)
- SRPK3 (SRSF protein kinase 3)
- ST6GALNAC2 (ST6 N-acetylgalactosaminide alpha-2,6-sialyltransferase 2)
- STK39 (serine/threonine kinase 39)
- TBC1D1 (TBC1 domain family member 1)
- TIAM1 (TIAM Rac1 associated GEF 1)
- TIMELESS (timeless circadian regulator)
- TP53BP2 (tumor protein p53 binding protein 2)
- TRIM13 (tripartite motif containing 13)

Down-regulated or lower (73):
KDM3A, ZNF862, HUNK, BBIP1, CCDC91, DRAM1, ABAT, BEX4, ANK2, ATF5, ZNF83, CHM, COX7C, IL22RA1, CDC27, ATG3, KLHL26, ITCH, CACNA1I, RPP38, CD7, DYRK1B, LDLRAD4, LHFPL6, ATP5PO,
NNT, GH1, AFF1, DDX19A, CUL5, CYSLTR2, ZNF821, PPP1R14D, SYDE1, TANC2, PRKCI, AGXT, LOC100287387, TALDO1, ARHGAP25, LY75, TBC1D13, CACNG5, IER3IP1, HMOX2, TCF3, HUS1, ELN, ARHGAP19, ACRV1,
ATG12, PAX8, COCH, EIF1B, NPAS1, ARHGAP1, CCNF, ITGB5, ATP6V0E1, CACNG4, GFPT1, LAPTM5, BABAM2, CACNB1, ZNF132, DHRS2, YME1L1, ACKR4, EPB41L1, IL17RC, RENBP, PIGF, WNT6
